Gene set: LJP006 BT20 24H-geldanamycin-3.33
Species: Homo sapiens
Database: Enrichr library LINCS L1000 Chem Pert
Set type: genes differentially expressed after treatment with a drug or compound
Resource: https://clue.io/

Up-regulated or higher (88):
- ADGRG2 (adhesion G protein-coupled receptor G2)
- APOA1 (apolipoprotein A1)
- APOC2 (apolipoprotein C2)
- APOD (apolipoprotein D)
- ARL6IP1 (ARL6 interacting reticulophagy regulator 1)
- ATP1B1 (ATPase Na+/K+ transporting subunit beta 1)
- BAG3 (BAG cochaperone 3)
- C1QA (complement C1q A chain)
- C1QB (complement C1q B chain)
- CCDC28A (coiled-coil domain containing 28A)
- CCL20 (C-C motif chemokine ligand 20)
- CD163 (CD163 molecule)
- CDK19 (cyclin dependent kinase 19)
- CHI3L1 (chitinase 3 like 1)
- CLU (clusterin)
- COBL (cordon-bleu WH2 repeat protein)
- COL11A1 (collagen type XI alpha 1 chain)
- COL1A2 (collagen type I alpha 2 chain)
- COL2A1 (collagen type II alpha 1 chain)
- COL3A1 (collagen type III alpha 1 chain)
- CPE (carboxypeptidase E)
- CPVL (carboxypeptidase vitellogenic like)
- CRYAB (crystallin alpha B)
- CTR9 (CTR9 component of Paf1/RNA polymerase II complex)
- CXCL9 (C-X-C motif chemokine ligand 9)
- DCN (decorin)
- DLK1 (delta like non-canonical Notch ligand 1)
- DNAJA1 (DnaJ heat shock protein family (Hsp40) member A1)
- DNAJB1 (DnaJ heat shock protein family (Hsp40) member B1)
- DPP4 (dipeptidyl peptidase 4)
- F13A1 (coagulation factor XIII A chain)
- FAM114A1 (family with sequence similarity 114 member A1)
- FAM8A1 (family with sequence similarity 8 member A1)
- FCER1G (Fc epsilon receptor Ig)
- FGF13 (fibroblast growth factor 13)
- FKBP1B (FKBP prolyl isomerase 1B)
- FYN (FYN proto-oncogene, Src family tyrosine kinase)
- GDPD5 (glycerophosphodiester phosphodiesterase domain containing 5)
- GLUL (glutamate-ammonia ligase)
- GPC3 (glypican 3)
- HMGCS1 (3-hydroxy-3-methylglutaryl-CoA synthase 1)
- HSPA1A (heat shock protein family A (Hsp70) member 1A)
- HSPA6 (heat shock protein family A (Hsp70) member 6)
- HSPA8 (heat shock protein family A (Hsp70) member 8)
- HSPD1 (heat shock protein family D (Hsp60) member 1)
- HSPE1 (heat shock protein family E (Hsp10) member 1)
- HSPH1 (heat shock protein family H (Hsp110) member 1)
- IGKV4-1 (immunoglobulin kappa variable 4-1)
- INPP1 (inositol polyphosphate-1-phosphatase)
- IRX5 (iroquois homeobox 5)
- ITM2C (integral membrane protein 2C)
- JMJD6 (jumonji domain containing 6, arginine demethylase and lysine hydroxylase)
- KDELR3 (KDEL endoplasmic reticulum protein retention receptor 3)
- KLHDC10 (kelch domain containing 10)
- LAPTM5 (lysosomal protein transmembrane 5)
- LPAR6 (lysophosphatidic acid receptor 6)
- MAGED1 (MAGE family member D1)
- MAP1A (microtubule associated protein 1A)
- MFAP3L (microfibril associated protein 3 like)
- MSMO1 (methylsterol monooxygenase 1)
- MYO6 (myosin VI)
- NEDD9 (neural precursor cell expressed, developmentally down-regulated 9)
- NPTX2 (neuronal pentraxin 2)
- NUCB2 (nucleobindin 2)
- P4HA1 (prolyl 4-hydroxylase subunit alpha 1)
- PLA1A (phospholipase A1 member A)
- PLEKHB2 (pleckstrin homology domain containing B2)
- PTGDS (prostaglandin D2 synthase)
- QPRT (quinolinate phosphoribosyltransferase)
- RETREG3 (reticulophagy regulator family member 3)
- RNASE1 (ribonuclease A family member 1, pancreatic)
- SAA4 (serum amyloid A4, constitutive)
- SAP18 (Sin3A associated protein 18)
- SC5D (sterol-C5-desaturase)
- SCGB1D2 (secretoglobin family 1D member 2)
- SELENOP (selenoprotein P)
- SERPINA3 (serpin family A member 3)
- SERPINA5 (serpin family A member 5)
- SLPI (secretory leukocyte peptidase inhibitor)
- SORL1 (sortilin related receptor 1)
- SRGN (serglycin)
- TARP (TCR gamma alternate reading frame protein)
- TMCO1 (transmembrane and coiled-coil domains 1)
- TPD52 (tumor protein D52)
- TSPAN13 (tetraspanin 13)
- TXNIP (thioredoxin interacting protein)
- VAV3 (vav guanine nucleotide exchange factor 3)
- ZNF331 (zinc finger protein 331)

Down-regulated or lower (94):
EIF5 HAUS7 TRIB3 CAVIN1 GALE ANXA3 CD24 PAQR4 FGFBP1 LGALS3BP TM4SF1 ATF3 MACF1 TAGLN CLIC4 TKT WSB2 TAGLN2 MAFF MARCKS MARCKSL1 FOSL1 JCHAIN DPYSL3 JUNB
CHGB PLSCR3 PLS3 IGHD PLAU KLF6 CDC45 FLNA G0S2 DERA ACD PLCB3 MYOF IL32 TPM2 TPM1 SCAND1 PNP LAGE3 FLNB NOL3 PRKCD TNC THBS1 SUCLG2
DUSP5 PLK2 VCAN CALML3 ALDH1A3 KLF4 HMOX1 S100A7 IER3 GATA3 INHBA MAPK13 ZFP36L2 ITGA6 GFOD1 HACD1 PSPH CYP1B1 DUSP1 TFPI2 SERPINB2 JUN FABP5 DLX2 TGFBI
FHL2 CCN1 LSR DDX17 TAX1BP3 TCFL5 SERPINE2 IGFBP6 EIF5A ID1 ZFP36L1 RBP1 TFAP2B TYRP1 WNT5A IER2 SVIL CEP15 SFN
